Organism: Homo sapiens
Source: Harmonizome dataset NIBR DRUG-seq U2OS MoA Box Gene Expression Profiles
Set type: drug perturbation
Association: gene-drug perturbation associations by differential expression of gene following drug perturbation
Measurement: gene expression by RNA-seq

Increased expression (3):
MYL6, CD300LB, FAU

Decreased expression (1):
NAGK

Gene set: BB-39-YQ35_0.01uM
Dose=0.01uM, Apraclonidine, alpha2-Adrenoceptor Agonists targeting ADRA1A, ADRA2A (Novartis, 2216)
Link: https://pubchem.ncbi.nlm.nih.gov/compound/2216
